# CPC006 HCC15 6H-simvastatin-10.0

Organism: Homo sapiens
Source: Enrichr library LINCS L1000 Chem Pert
Set type: genes differentially expressed after treatment with a drug or compound
Resource: https://clue.io/

Up-regulated or higher (116):
SPINK2, PKLR, TCTN1, P2RY2, SSTR3, PPP1R12B, IFNA14, RGS9, KAZN, GJD2, ARSD, CYP2E1, XK, NRIP3, DDX28, PYCR3, TCP11L1, MAGOHB, CBR3, ABI2, KIAA0509, SRC, LOXL2, SFRP1, HMGA2,
KRT6A, AP1S1, KCNK5, IFT122, TNFAIP8, NPEPL1, IDH3A, IPO9, DTX2, SLC30A10, SYNRG, KCNA2, ITPR1, KRT31, KDM4A, MOG, IL17RC, REEP4, RFX1, IL12A, ITGA2B, PPIA, NEU2, MPP3, AP1S2,
CEP76, KCND3, ITCH, KDELR2, NPAS2, TAPBPL, SLC29A1, NR0B1, DEFB1, LAMC3, TM9SF1, CCL17, HDLBP, TAF6, DYNC1LI2, BEX4, CPD, ULK2, ACTL7A, LONP2, PPP2R5D, PPP1R13L, HACL2, BTF3P11, MIA2,
PDE4DIP, TBC1D1, APEH, KCNQ1DN, IGHM, CYP1A2, WASHC3, ZWINT, KLHL9, TDRD3, YME1L1, KDM3A, TFPI, ATP6V0A1, RPL18, RABEPK, EFCAB14, RREB1, NOX1, PPP1R14B, ITGA4, TCF3, MAP4K5, DNMT1, TADA3,
SMYD3, SOS2, PLSCR2, ZNF669, NR0B2, IL16, PRR14, TRAM2, PPFIBP2, ZBTB24, P2RY13, CD163, C2CD5, MSX1, ACD, SLC3A2

Down-regulated or lower (31):
- H2BC8 (H2B clustered histone 8)
- TFDP1 (transcription factor Dp-1)
- ETV5 (ETS variant transcription factor 5)
- SLC25A16 (solute carrier family 25 member 16)
- BBX (BBX high mobility group box domain containing)
- BORCS6 (BLOC-1 related complex subunit 6)
- DLG3 (discs large MAGUK scaffold protein 3)
- FBLN1 (fibulin 1)
- ARFRP1 (ARF related protein 1)
- BABAM2 (BRISC and BRCA1 A complex member 2)
- CEP135 (centrosomal protein 135)
- COL10A1 (collagen type X alpha 1 chain)
- GREM2 (gremlin 2, DAN family BMP antagonist)
- CHRNG (cholinergic receptor nicotinic gamma subunit)
- GPAA1 (glycosylphosphatidylinositol anchor attachment 1)
- CREBBP (CREB binding lysine acetyltransferase)
- CACNB1 (calcium voltage-gated channel auxiliary subunit beta 1)
- CIB2 (calcium and integrin binding family member 2)
- CENPM (centromere protein M)
- CERS4 (ceramide synthase 4)
- MYDGF (myeloid derived growth factor)
- GPATCH8 (G-patch domain containing 8)
- HEATR1 (HEAT repeat containing 1)
- PRKAR1B (protein kinase cAMP-dependent type I regulatory subunit beta)
- BOP1 (BOP1 ribosomal biogenesis factor)
- DHRS12 (dehydrogenase/reductase 12)
- DRD1 (dopamine receptor D1)
- GAP43 (growth associated protein 43)
- VPS72 (vacuolar protein sorting 72 homolog)
- CASP10 (caspase 10)
- CDV3 (CDV3 homolog)
